Gene set: Abiraterone acetate_A-172
Species: Homo sapiens
Database: Harmonizome dataset Tahoe Therapeutics Tahoe 100M Perturbation Atlas
Description: Abiraterone acetate perturbation in A-172 cell line (Tahoe Therapeutics)
Set type: drug perturbation
Association: gene-drug perturbation associations by differential expression of gene following drug perturbation
Measurement: gene expression by RNA-seq

Increased expression (100):
IGFBP3, NDRG1, MT2A, TMSB10, AKAP12, ZFP36L1, SPARC, B2M, SERPINE1, S100A6, CSTB, LOC112694756, SRRM2, VIM, FTL, FTH1, EIF4H, NCOR2, L1CAM, LMNA, FOSL1, ADM, HILPDA, IGFN1, OPTN,
ENO2, PIEZO1, POTEF, MNT, ZMIZ1, RPL36, COPA, AP2M1, PLEC, VEGFA, FLNA, CD109, EEF2, LGALS1, PPDPF, GOLGA2, FAM107B, MYADM, SLC6A6, HLA-A, PFN1, MSN, P4HB, AKAP9, GNPDA1,
MYH9, INSIG2, LAMA5, TAGLN2, SH3GL1, RALA, PPP1R15A, RBCK1, CSPG4, GADD45B, IGF2BP2, RTN4, RAB18, RAB6A, AXL, LGALS3BP, C1D, TSC22D2, CYTH3, SF3B1, MMAB, BNIP3L, IFITM3, PCMT1, TGFB1,
HERPUD1, SEC61G, ULK1, CTBP2, CALR, CLIP2, ERO1A, MEF2D, IL32, MRPS6, WSB1, RPS19, PCBP2, ANKRD11, TNNT1, HUWE1, PDIA3, PGM3, RNMT, PLXNA3, FHIP1A, LPCAT2, RACK1, SLC7A5, RPS3

Decreased expression (100):
- DCBLD2 (discoidin, CUB and LCCL domain containing 2)
- HSPA5 (heat shock protein family A (Hsp70) member 5)
- COL3A1 (collagen type III alpha 1 chain)
- AHNAK (AHNAK nucleoprotein)
- CD44 (CD44 molecule (IN blood group))
- COL1A2 (collagen type I alpha 2 chain)
- FBN1 (fibrillin 1)
- THBS2 (thrombospondin 2)
- STAT1 (signal transducer and activator of transcription 1)
- PARP14 (poly(ADP-ribose) polymerase family member 14)
- NAV1 (neuron navigator 1)
- LOX (lysyl oxidase)
- MX2 (MX dynamin like GTPase 2)
- RIGI (RNA sensor RIG-I)
- RSAD2 (radical S-adenosyl methionine domain containing 2)
- MAP1B (microtubule associated protein 1B)
- SAMD9 (sterile alpha motif domain containing 9)
- IFIT3 (interferon induced protein with tetratricopeptide repeats 3)
- TFPI (tissue factor pathway inhibitor)
- ZBTB20 (zinc finger and BTB domain containing 20)
- COL5A2 (collagen type V alpha 2 chain)
- CANX (calnexin)
- IFI16 (interferon gamma inducible protein 16)
- TMSB4X (thymosin beta 4 X-linked)
- IFIH1 (interferon induced with helicase C domain 1)
- PLAT (plasminogen activator, tissue type)
- MDM2 (MDM2 proto-oncogene)
- EIF2AK2 (eukaryotic translation initiation factor 2 alpha kinase 2)
- GAPDH (glyceraldehyde-3-phosphate dehydrogenase)
- SCD (stearoyl-CoA desaturase)
- APP (amyloid beta precursor protein)
- FSTL1 (follistatin like 1)
- CACNA2D3 (calcium voltage-gated channel auxiliary subunit alpha2delta 3)
- GPC6 (glypican 6)
- ITGA2 (integrin subunit alpha 2)
- HNRNPA2B1 (heterogeneous nuclear ribonucleoprotein A2/B1)
- CALM2 (calmodulin 2)
- ZNF217 (zinc finger protein 217)
- NAP1L1 (nucleosome assembly protein 1 like 1)
- SMYD3 (SET and MYND domain containing 3)
- NUCKS1 (nuclear casein kinase and cyclin dependent kinase substrate 1)
- CDK6 (cyclin dependent kinase 6)
- ELL2 (elongation factor for RNA polymerase II 2)
- NHS (NHS actin remodeling regulator)
- MEIS2 (Meis homeobox 2)
- FBXL7 (F-box and leucine rich repeat protein 7)
- SEMA5A (semaphorin 5A)
- PRELID2 (PRELI domain containing 2)
- ERRFI1 (ERBB receptor feedback inhibitor 1)
- NF1 (neurofibromin 1)
- ZNFX1 (zinc finger NFX1-type containing 1)
- SBF2 (SET binding factor 2)
- SAMD9L (sterile alpha motif domain containing 9 like)
- ZC3HAV1 (zinc finger CCCH-type containing, antiviral 1)
- HS3ST3A1 (heparan sulfate-glucosamine 3-sulfotransferase 3A1)
- DDX60L (DExD/H-box 60 like)
- IMMP2L (inner mitochondrial membrane peptidase subunit 2)
- ASPH (aspartate beta-hydroxylase)
- PLOD2 (procollagen-lysine,2-oxoglutarate 5-dioxygenase 2)
- GLIS3 (GLIS family zinc finger 3)
- TPT1 (tumor protein, translationally-controlled 1)
- EFNA5 (ephrin A5)
- S100A10 (S100 calcium binding protein A10)
- GLG1 (golgi glycoprotein 1)
- ANO6 (anoctamin 6)
- RRBP1 (ribosome binding protein 1)
- OSMR (oncostatin M receptor)
- SLC5A3 (solute carrier family 5 member 3)
- RAI14 (retinoic acid induced 14)
- DPYSL3 (dihydropyrimidinase like 3)
- YWHAE (tyrosine 3-monooxygenase/tryptophan 5-monooxygenase activation protein epsilon)
- BRIP1 (BRCA1 interacting DNA helicase 1)
- IFIT2 (interferon induced protein with tetratricopeptide repeats 2)
- ANKRD10 (ankyrin repeat domain 10)
- SLC38A1 (solute carrier family 38 member 1)
- EHBP1 (EH domain binding protein 1)
- FUS (FUS DNA/RNA binding protein)
- KDM3A (lysine demethylase 3A)
- IRF2BP2 (interferon regulatory factor 2 binding protein 2)
- CUX1 (cut like homeobox 1)
- MAP4 (microtubule associated protein 4)
- USP34 (ubiquitin specific peptidase 34)
- SPATS2L (spermatogenesis associated serine rich 2 like)
- PDE4D (phosphodiesterase 4D)
- HSP90B1 (heat shock protein 90 beta family member 1)
- CAVIN1 (caveolae associated protein 1)
- DST (dystonin)
- PRSS23 (serine protease 23)
- WARS1 (tryptophanyl-tRNA synthetase 1)
- FRMD4A (FERM domain containing 4A)
- RRM2 (ribonucleotide reductase regulatory subunit M2)
- ATP13A3 (ATPase 13A3)
- RUNX1 (RUNX family transcription factor 1)
- YWHAZ (tyrosine 3-monooxygenase/tryptophan 5-monooxygenase activation protein zeta)
- CCND1 (cyclin D1)
- PODXL (podocalyxin like)
- MACF1 (microtubule actin crosslinking factor 1)
- RPS24 (ribosomal protein S24)
- TENM3 (teneurin transmembrane protein 3)
- ARF1 (ARF GTPase 1)
